CPC006 H1299 6H-imd 0354-10.0
Homo sapiens, Enrichr library LINCS L1000 Chem Pert

Set type: genes differentially expressed after treatment with a drug or compound
Resource: https://clue.io/

Up-regulated or higher (92):
ABHD6, ADH5, AKAP13, APOE, ARID4B, ATP2B1, ATXN2L, BEX4, BTF3P11, BTN3A3, CALU, CARMIL1, CCL25, CDH3, CDHR1, CHD4, CLN8, COLQ, COPS8, CSK, DDX31, DTNA, DVL1, ENTREP3, ERLIN1,
EXOG, FOXM1, FZD3, GPATCH1, GRID2, GRIK1, GUF1, HAVCR1, HMOX1, IGF1R, IL16, IL22RA1, IL27RA, INF2, INHBE, ITGB5, ITGB6, JUN, KCNK5, KDM5B, KIAA0894, KNL1, LAP3, LILRB3, MNAT1,
MTERF3, MYO10, NIPSNAP1, NOX4, NOX5, NPTN, NSUN6, OAZ2, PLCE1, PLIN3, PLPBP, PPAN, PPFIBP2, PPIA, PSAP, PTPN22, RGS10, SLC27A3, SLC35A3, ST8SIA3, SYNRG, TALDO1, TANC2, TBPL1, TCF12,
TFPI, TJAP1, TM4SF1, TMCO1, TRAPPC10, UBQLN2, UBR7, USP6NL, XK, XPNPEP1, ZNF783, ZNHIT2, ZRSR2, ZWILCH, ZWINT, ZXDB, ZXDC

Down-regulated or lower (68):
ABL1, ADCY2, ADD3, AP3S2, APOC4, ARHGAP25, ASCC3, ASGR2, ATXN7L1, BABAM2, BLOC1S1, BRCA2, BTBD7, C6orf62, CA5BP1, CAB39, CASQ2, CD8B, CDK6, CDKN2A, CIB2, CLEC4M, CNOT4, CTNNA1, CYP1A1,
DAXX, DENR, DFFB, DHRS2, DHX9, DKC1, DSCR4, FBXO38, FDPS, FGFR2, FH, FKBP4, FNDC3A, GABRR2, GATA3, GNAI2, HADHB, HMBS, HRH3, HSPH1, HTR3A, IFT122, LYRM1, ME2, MELK,
NAXD, NR2F6, OXCT1, PNLIPRP2, RARB, RECK, RNPS1, RPP38, RSU1, SLC25A16, ST3GAL6, STX1A, TGFBR2, TOR1A, XPO7, ZMYND11, ZNF821, ZNF862
